Docetaxel (Trihydrate)_SK-MEL-2
Homo sapiens, Harmonizome dataset Tahoe Therapeutics Tahoe 100M Perturbation Atlas

Docetaxel (Trihydrate) perturbation in SK-MEL-2 cell line (Tahoe Therapeutics)

Set type: drug perturbation
Association: gene-drug perturbation associations by differential expression of gene following drug perturbation
Measurement: gene expression by RNA-seq

Increased expression (100):
- RPS12 (ribosomal protein S12)
- RPS3 (ribosomal protein S3)
- FTL (ferritin light chain)
- RPS6 (ribosomal protein S6)
- RPLP2 (ribosomal protein lateral stalk subunit P2)
- IGFBP3 (insulin like growth factor binding protein 3)
- FN1 (fibronectin 1)
- HSP90B1 (heat shock protein 90 beta family member 1)
- RPL37A (ribosomal protein L37a)
- RPL38 (ribosomal protein L38)
- RPL32 (ribosomal protein L32)
- RPL12 (ribosomal protein L12)
- RPS17 (ribosomal protein S17)
- TPT1 (tumor protein, translationally-controlled 1)
- RPL11 (ribosomal protein L11)
- RPL7A (ribosomal protein L7a)
- RPL27 (ribosomal protein L27)
- SREBF2 (sterol regulatory element binding transcription factor 2)
- RPL5 (ribosomal protein L5)
- MKI67 (marker of proliferation Ki-67)
- RPL35 (ribosomal protein L35)
- RPS27 (ribosomal protein S27)
- RPS14 (ribosomal protein S14)
- RPL37 (ribosomal protein L37)
- RPL31 (ribosomal protein L31)
- RPS2 (ribosomal protein S2)
- RAB13 (RAB13, member RAS oncogene family)
- EIF1 (eukaryotic translation initiation factor 1)
- RPL13A (ribosomal protein L13a)
- RPS25 (ribosomal protein S25)
- HILPDA (hypoxia inducible lipid droplet associated)
- BHLHE40 (basic helix-loop-helix family member e40)
- RPS19 (ribosomal protein S19)
- SLC25A5 (solute carrier family 25 member 5)
- AKAP12 (A-kinase anchoring protein 12)
- GAPDH (glyceraldehyde-3-phosphate dehydrogenase)
- RPL36 (ribosomal protein L36)
- RPS10 (ribosomal protein S10)
- CALM2 (calmodulin 2)
- MXI1 (MAX interactor 1, dimerization protein)
- PSMA7 (proteasome 20S subunit alpha 7)
- S100A9 (S100 calcium binding protein A9)
- RPS8 (ribosomal protein S8)
- FAM13A (family with sequence similarity 13 member A)
- IMPDH2 (inosine monophosphate dehydrogenase 2)
- GNL3 (G protein nucleolar 3)
- TENM1 (teneurin transmembrane protein 1)
- RPS23 (ribosomal protein S23)
- DCAF5 (DDB1 and CUL4 associated factor 5)
- RPL35A (ribosomal protein L35a)
- HDGF (heparin binding growth factor)
- RPS16 (ribosomal protein S16)
- ANP32B (acidic nuclear phosphoprotein 32 family member B)
- EEA1 (early endosome antigen 1)
- ARHGAP21 (Rho GTPase activating protein 21)
- AP1S2 (adaptor related protein complex 1 subunit sigma 2)
- GCC2 (GRIP and coiled-coil domain containing 2)
- KMT2C (lysine methyltransferase 2C)
- RPL19 (ribosomal protein L19)
- WSB1 (WD repeat and SOCS box containing 1)
- NME2 (NME/NM23 nucleoside diphosphate kinase 2)
- RACK1 (receptor for activated C kinase 1)
- EGLN1 (egl-9 family hypoxia inducible factor 1)
- PPP1R3B (protein phosphatase 1 regulatory subunit 3B)
- LGALS1 (galectin 1)
- RPL26 (ribosomal protein L26)
- CAPRIN1 (cell cycle associated protein 1)
- RPS15 (ribosomal protein S15)
- FAM117B (family with sequence similarity 117 member B)
- UQCRQ (ubiquinol-cytochrome c reductase complex III subunit VII)
- UBXN7 (UBX domain protein 7)
- GARS1 (glycyl-tRNA synthetase 1)
- PRELID1 (PRELI domain containing 1)
- PDAP1 (PDGFA associated protein 1)
- SERF2 (small EDRK-rich factor 2)
- UBA52 (ubiquitin A-52 residue ribosomal protein fusion product 1)
- UPP1 (uridine phosphorylase 1)
- RPS24 (ribosomal protein S24)
- ARHGEF11 (Rho guanine nucleotide exchange factor 11)
- KAZN (kazrin, periplakin interacting protein)
- CYP51A1 (cytochrome P450 family 51 subfamily A member 1)
- RPL27A (ribosomal protein L27a)
- NOL7 (nucleolar protein 7)
- MLEC (malectin)
- FAM162A (family with sequence similarity 162 member A)
- NIFK (nucleolar protein interacting with the FHA domain of MKI67)
- CD55 (CD55 molecule (Cromer blood group))
- LEF1 (lymphoid enhancer binding factor 1)
- NPM1 (nucleophosmin 1)
- RPL34 (ribosomal protein L34)
- RSL24D1 (ribosomal L24 domain containing 1)
- EIF3I (eukaryotic translation initiation factor 3 subunit I)
- SRP14 (signal recognition particle 14)
- GNAI2 (G protein subunit alpha i2)
- RPLP0 (ribosomal protein lateral stalk subunit P0)
- PRC1 (protein regulator of cytokinesis 1)
- H2AZ1 (H2A.Z variant histone 1)
- RPS11 (ribosomal protein S11)
- TMEM45A (transmembrane protein 45A)
- RPL17-C18orf32 (RPL17-C18orf32 readthrough)

Decreased expression (100):
- VIM (vimentin)
- UBC (ubiquitin C)
- FMN1 (formin 1)
- HSPA5 (heat shock protein family A (Hsp70) member 5)
- FNDC3B (fibronectin type III domain containing 3B)
- ENO1 (enolase 1)
- IMMP2L (inner mitochondrial membrane peptidase subunit 2)
- CTNNA1 (catenin alpha 1)
- NRG3 (neuregulin 3)
- HSP90AB1 (heat shock protein 90 alpha family class B member 1)
- POTEF (POTE ankyrin domain family member F)
- LDHA (lactate dehydrogenase A)
- NLGN1 (neuroligin 1)
- PGK1 (phosphoglycerate kinase 1)
- PKM (pyruvate kinase M1/2)
- PPFIA1 (PPFI scaffold protein A1)
- PCBP2 (poly(rC) binding protein 2)
- HNRNPA2B1 (heterogeneous nuclear ribonucleoprotein A2/B1)
- ABL2 (ABL proto-oncogene 2, non-receptor tyrosine kinase)
- IGF2BP2 (insulin like growth factor 2 mRNA binding protein 2)
- MT2A (metallothionein 2A)
- NAV2 (neuron navigator 2)
- CXCL8 (C-X-C motif chemokine ligand 8)
- GBE1 (1,4-alpha-glucan branching enzyme 1)
- DDX17 (DEAD-box helicase 17)
- CCND1 (cyclin D1)
- WWTR1 (WW domain containing transcription regulator 1)
- PABPC1 (poly(A) binding protein cytoplasmic 1)
- AGAP1 (ArfGAP with GTPase domain, ankyrin repeat and PH domain 1)
- B2M (beta-2-microglobulin)
- SERPINA3 (serpin family A member 3)
- EMP1 (epithelial membrane protein 1)
- TXNRD1 (thioredoxin reductase 1)
- NOTCH2 (notch receptor 2)
- SQSTM1 (sequestosome 1)
- ACTN4 (actinin alpha 4)
- EEF2 (eukaryotic translation elongation factor 2)
- ANXA2 (annexin A2)
- RUNX1 (RUNX family transcription factor 1)
- ATXN1 (ataxin 1)
- SIPA1L1 (signal induced proliferation associated 1 like 1)
- ANKRD28 (ankyrin repeat domain 28)
- AFF4 (ALF transcription elongation factor 4)
- RAD51B (RAD51 paralog B)
- AKT3 (AKT serine/threonine kinase 3)
- TM4SF1 (transmembrane 4 L six family member 1)
- EP300 (EP300 lysine acetyltransferase)
- LRRFIP1 (LRR binding FLII interacting protein 1)
- AHNAK (AHNAK nucleoprotein)
- SMARCC1 (SWI/SNF related BAF chromatin remodeling complex subunit C1)
- TBL1XR1 (TBL1X/Y related 1)
- SLC39A11 (solute carrier family 39 member 11)
- MAGI3 (membrane associated guanylate kinase, WW and PDZ domain containing 3)
- MAP4 (microtubule associated protein 4)
- CD44 (CD44 molecule (IN blood group))
- PTPRG (protein tyrosine phosphatase receptor type G)
- ZBTB20 (zinc finger and BTB domain containing 20)
- RERE (arginine-glutamic acid dipeptide repeats)
- ALCAM (activated leukocyte cell adhesion molecule)
- RASAL2 (RAS protein activator like 2)
- ZFAND3 (zinc finger AN1-type containing 3)
- HSP90AA1 (heat shock protein 90 alpha family class A member 1)
- MYH9 (myosin heavy chain 9)
- ANKRD1 (ankyrin repeat domain 1)
- RHOA (ras homolog family member A)
- MSN (moesin)
- GNB1 (G protein subunit beta 1)
- PUM1 (pumilio RNA binding family member 1)
- FRMD4A (FERM domain containing 4A)
- CANX (calnexin)
- VMP1 (vacuole membrane protein 1)
- TAF15 (TATA-box binding protein associated factor 15)
- TPM3 (tropomyosin 3)
- IFI16 (interferon gamma inducible protein 16)
- GALNT2 (polypeptide N-acetylgalactosaminyltransferase 2)
- DIAPH1 (diaphanous related formin 1)
- PLOD2 (procollagen-lysine,2-oxoglutarate 5-dioxygenase 2)
- LAMP2 (lysosome associated membrane protein 2)
- SEPTIN7 (septin 7)
- SMURF2 (SMAD specific E3 ubiquitin protein ligase 2)
- CLIC4 (CLIC family member 4)
- ST13 (ST13 Hsp70 interacting protein)
- RAPGEF6 (Rap guanine nucleotide exchange factor 6)
- PTK2 (protein tyrosine kinase 2)
- PMEL (premelanosome protein)
- ARL6IP1 (ARL6 interacting reticulophagy regulator 1)
- RTN4 (reticulon 4)
- ZSWIM6 (zinc finger SWIM-type containing 6)
- CSNK1A1 (casein kinase 1 alpha 1)
- DCAF7 (DDB1 and CUL4 associated factor 7)
- FRMD5 (FERM domain containing 5)
- FAM13B (family with sequence similarity 13 member B)
- HLA-E (major histocompatibility complex, class I, E)
- TRIO (trio Rho guanine nucleotide exchange factor)
- SMYD3 (SET and MYND domain containing 3)
- CTTN (cortactin)
- CMSS1 (cms1 ribosomal small subunit homolog)
- PUM2 (pumilio RNA binding family member 2)
- CD59 (CD59 molecule (CD59 blood group))
- P4HB (prolyl 4-hydroxylase subunit beta)
